Organism: Homo sapiens
Source: Enrichr library Drug Perturbations from GEO 2014
Set type: genes differentially expressed after treatment with a drug or compound
Resource: http://www.ncbi.nlm.nih.gov/geo/

Up-regulated or higher (635):
AARS1, ABCC4, ACAT1, ACLY, ACOT7, ACSL3, ACTG1, ADD3, ADGRE5, ADGRL2, ADK, AGAP1, AGTPBP1, AIDA, AKR1A1, AKR1D1, ALDH9A1, AMZ2, ANKRD11, ANP32B, ANTXR1, ANXA2P2, AOC4P, APRT, ARHGAP21,
ARL6IP1, ARL6IP5, ARL6IP6, ARPP19, ASNS, ASPM, ATF4, ATF6, ATG3, ATP1B3, ATP5F1A, ATP5F1B, ATP5F1D, ATP5ME, ATP5MF, ATP5PD, ATP5PF, ATP6V0E1, ATP6V1A, ATRAID, ATXN7L3B, AURKA, AUTS2, B2M, BASP1,
BBX, BCAP31, BCAT1, BCHE, BCL11A, BCL2L13, BCOR, BEX3, BIRC5, BMP7, BMS1P1, BSG, BTBD2, BUB1, BZW2, CA2, CADM1, CALM2, CAMLG, CAPZA2, CARM1, CBS, CCBE1, CCDC6, CCN3,
CCNA2, CCNB1, CCNB2, CCND2, CCNF, CCNG1, CCNI, CCNY, CCT3, CD81, CDC20, CDH2, CDK1, CDK6, CEBPB, CENPA, CENPE, CENPF, CERS2, CERS6, CETN3, CGGBP1, CHCHD2, CHLSN, CHPT1,
CKAP5, CKS1B, CKS2, CLCN7, CLIC4, CLIP1, CLNS1A, CMSS1, CMTM7, CNIH1, CNIH4, CNN3, CNPY2, COA3, COCH, COMMD6, COMT, COP1, COX5A, COX6C, COX7A2, COX7B, COX7C, COXFA4, CPE,
CPVL, CRCP, CS, CSE1L, CTH, CTNNA1, CTSL, CWC27, DARS1, DDIT4, DDX10, DEK, DEPDC1, DEPDC1B, DERA, DHX15, DIP2B, DLGAP5, DLL1, DNAJC12, DTNA, DYNLT1, EBAG9, ECT2, EEF1A1,
EEF1B2, EEF1G, EEF2, EHBP1, EIF2A, EIF3A, EIF4A1, EIF4B, EIF4G3, ELOB, ELOVL6, EML4, ENTREP3, EPRS1, ERP29, ESD, ETFA, EVL, EXOSC8, EXT1, EZR, FAF1, FAM117B, FAM120A, FARSB,
FAU, FBL, FBN2, FBXO11, FBXW11, FDFT1, FERMT2, FOXO3, FSCN1, FXR1, FYN, GANAB, GARS1, GAS1, GCN1, GET1, GJA1, GLG1, GLO1, GMDS, GMPS, GNB1, GOLPH3, GPT2, GPX8,
GRAMD1A, GSPT1, GTF2F2, GTF2H5, GTF3A, H1-0, H3P6, H4C3, HACD3, HDAC2, HDDC2, HEBP2, HERPUD1, HEY1, HIBADH, HIGD1A, HIGD2A, HK1, HMGB2, HMGN4, HMMR, HNRNPC, HNRNPK, HNRNPM, HNRNPR,
HOXA10, HOXA5, HOXA9, HPRT1, HSD17B12, HSD17B7, HSP90AA1, HSPA9, HSPD1, HSPE1, IARS1, IARS2, ID2, IGF2BP2, IGF2BP3, IGF2R, ILF2, INIP, INSIG1, INTS1, ITGB1, JARID2, KANSL1, KDM1A, KHDRBS1,
KIF20A, KPNA2, KRTCAP2, LAMC1, LAMP1, LAMP2, LANCL1, LAPTM4B, LARS1, LCLAT1, LCMT1, LILRB1, LILRB3, LIMS1, LIN28B, LMBR1, LMBRD1, LMNB1, LMO4, LOC550643, LOC650157, LOC728026, LRATD2, LSM3, LSM7,
LTA4H, LTAP1, LYPLAL1, MAP7, MARCKS, MARS1, MAT2A, MAT2B, MATR3, MBNL1, MCUB, METTL21A, METTL5, MGAT5, MGST2, MICU2, MMADHC, MORF4L1, MRPL13, MRPL24, MRPL3, MRPL33, MRPL42, MRPS18C, MRPS27,
MTDH, MTHFD1L, MTHFD2, MTIF2, MTPN, MTREX, MTX2, MYH10, MYH9, MYL6, MYOM2, NAA10, NAA38, NARS1, NCAPD2, NCAPG, NCSTN, NDUFA1, NDUFA11, NDUFA13, NDUFA3, NDUFAB1, NDUFAF2, NDUFAF3, NDUFB3,
NDUFB8, NDUFV2, NEFL, NEFM, NEK2, NELL2, NHP2, NME1, NOL11, NOL7, NPM1, NPTN, NRDC, NUCKS1, NUDC, NUDT3, NUP37, OAZ1, OCIAD1, OIP5, OSBP, OSBPL8, P4HB, PAPOLA, PCBP2,
PCID2, PCK2, PCMT1, PDCD4, PDHB, PEG10, PERP, PFDN5, PGRMC1, PGRMC2, PHB2, PHF21A, PHGDH, PHPT1, PIEZO1, PIGP, PIP4K2A, PJA2, PLIN3, PLK1, PLOD1, PLOD2, PLRG1, PLS3, PMPCB,
POLD2, POLR1D, POTEF, PPA1, PPIAL4A, PPP1CC, PPP2CA, PPP2R5E, PPT1, PRC1, PRDX2, PRDX6, PRICKLE4, PRIM1, PRKAR1A, PRKCSH, PRKDC, PRRC2C, PRXL2A, PSAT1, PSMA5, PSMA6, PSMD14, PSME4, PSRC1,
PTBP3, PTDSS1, PTEN, PTGES3, PTK2, PTOV1, PTPN11, PTPRF, PTTG1, PTTG3P, PUM1, RAB10, RAB11A, RAB31, RAB3GAP1, RAB7A, RAC1, RACGAP1, RAD21, RADX, RAI14, RAN, RB1CC1, RBIS, RBMX,
RBX1, RCN1, RDX, RFC4, RHOA, RHOC, RNF122, RNF7, RNGTT, RNU6-1, RNU6-15P, ROCK2, RPA3, RPL10, RPL10A, RPL11, RPL12, RPL13, RPL13A, RPL13AP3, RPL13AP5, RPL13AP6, RPL14, RPL18, RPL21,
RPL21P28, RPL22, RPL23, RPL24, RPL26, RPL27, RPL3, RPL30, RPL31, RPL34, RPL35, RPL35A, RPL36A, RPL36AL, RPL38, RPL39, RPL7, RPL7L1, RPL9, RPLP1, RPN2, RPRM, RPS13, RPS14, RPS15A,
RPS2, RPS23, RPS24, RPS25, RPS27, RPS27A, RPS28, RPS3A, RPS4X, RPS6, RPS7, RPS8, RSL24D1, RTN3, RTN4, RUSF1, S100A10, SAE1, SARS1, SCAMP1, SCD, SEC61G, SEM1, SEPTIN2, SEPTIN9,
SERPINB6, SF3B1, SHCBP1, SHMT2, SINHCAF, SKP2, SLC1A5, SLC25A39, SLC35F1, SLC37A4, SLC38A1, SLC38A2, SLC44A1, SLC7A1, SLC7A5, SLIT2, SLMAP, SMARCA4, SMARCC1, SMC3, SMC4, SMS, SNHG5, SNRPC, SNRPF,
SNX3, SPA17, SPAG9, SPDYE8, SPECC1L, SPEN, SQLE, SRP14, SSB, SSR4, SSU72, STAG2, STC2, STK24, STK39, STRAP, STT3A, SUMF2, SUMO1P3, SUMO2, SUN2, SUPT16H, SYNCRIP, SYPL1, TARS1,
TBCA, TBCE, TCEA1, TDP1, TECR, TFDP1, TLE1, TLE4, TMCO1, TMED10P1, TMEM106C, TMEM123, TMEM131, TMEM179B, TMEM183A, TMEM183BP, TMEM230, TMEM256, TMEM258, TMEM97, TMSB4X, TMX1, TNC, TOMM20, TOMM6,
TOMM7, TOP2A, TPX2, TRAM1, TRMT112, TRMT5, TSPAN3, TSPO, TTK, TUBA1A, TUG1, TXN, TXNDC12, UBA52, UBB, UBC, UBE2C, UBE2E1, UBE2E2, UBE2E3, UBE2S, UBE2V2, UBE3C, UBL3, UBR5,
ULBP1, UQCRBP1, UQCRH, UQCRHL, URI1, USP9X, VCL, VDAC1, VIM, VMA21, VMP1, VPS26A, VPS29, VPS35, WARS1, WDR54, WDR83OS, WLS, XIST, XPO1, XPOT, XPR1, XXYLT1, YARS1, YEATS4,
YIF1B, YIPF4, YWHAB, YWHAQ, YWHAZ, ZDHHC16, ZFP91, ZMAT3, ZNF14, ZNF682

Down-regulated or lower (640):
AAR2, ABCF1, ACAT2, ACP1, ADAMTS1, ADM, ADPRS, ADRM1, AEN, AFG2B, AGAP4, AGAP6, AHCY, AIMP2, AIRE, AKAP17A, ALDOA, ALG13, ALKBH5, ANAPC13, ANKRD9, ANXA5, AP2S1, APEX1, ARL16,
ATF3, ATG12, ATP5F1A, ATP5F1EP2, ATP5ME, ATP6V0B, ATP6V1F, AVPI1, B2M, BANP, BCL2L12, BCLAF1, BEX4, BHLHE40, BMS1, BOLA3, BRAT1, BRD2, BRD9, BRIX1, BRPF1, BRPF3, BSDC1, BTF3, BTG1,
BTG2, BTG3, BTN2A1, BUB3, BUD31, C11orf96, C19orf48P, C1orf50, C1orf52, C1QBP, C2orf69, C6orf62, C8orf76, CALM1, CALM3, CASP2, CASP3, CBLL1, CCDC174, CCDC59, CCDC77, CCDC86, CCL20, CCNB1IP1, CCNL1,
CCNT1, CCR6, CCT3, CCT7, CD83, CDAN1, CDC25A, CDC45, CDCA4, CDCA5, CDCA7, CDK2AP1, CDKN1A, CDR2L, CDT1, CEBPZ, CEP95, CFAP20, CFAP418, CHAF1B, CHAMP1, CHCHD2, CHTOP, CISD1, CITED2,
CKB, CLIC1, CLK1, CLK3, CMC2, CMTM3, CNBP, COMMD4, COX4I1, CPSF4, CREB1, CRKL, CSNK1D, CSNK1E, CSRNP1, CSTB, CTNS, CTPS1, CWF19L1, CXCL1, CXCL8, CYB5B, CYC1, DBT, DCTPP1,
DDB1, DDX18, DDX5, DDX55, DEDD2, DNAJA1, DNAJC9, DNMT1, DPF2, DPM1, DUSP1, DUSP12, DUSP14, DUSP3, DYNC1LI2, DYNLL1, E2F2, E4F1, EBNA1BP2, ECHS1, EEF1A1, EEF1B2, EEF1G, EFNA1, EGLN2,
EGR1, EIF1, EIF1B, EIF2B2, EIF3B, EIF3D, EIF3E, EIF3F, EIF3G, EIF3I, EIF3L, EIF4A1, EIF4A2, EIF4A3, EIF4G2, EIF5, EMC6, EMD, ENTR1, EPB41L4A-AS1, EXO1, FAAP100, FABP5, FAM120B, FAM133B,
FAM177A1, FAM53C, FBXO21, FBXO5, FEM1A, FEN1, FKTN, FLJ43681, FN3KRP, FNBP4, FOXC1, FTL, GABARAPL1, GABPB2, GADD45A, GADD45B, GADD45G, GAL, GAPDH, GGA1, GHITM, GINS2, GINS3, GJC1, GLA,
GLMN, GMNN, GNG10, GNL2, GNL3, GPATCH4, GPX4, GRPEL2, GRWD1, GSTO1, GSTP1, GTF2A2, GTF2B, GTPBP3, GTPBP4, H2AX, H2AZ1, H3-3B, H3P6, HAND1, HCFC1, HDAC1, HDHD3, HES4, HMGCS1,
HMGN1, HMGN2, HNRNPA2B1, HNRNPAB, HNRNPD, HNRNPDL, HNRNPH1, HNRNPM, HROB, HSP90AA1, HSP90AB1, HSPA1A, HSPA1B, HSPA8, IDH3B, IER2, IER3, IFNGR1, IL18, IMP3, ING3, IQCC, IRF1, IRX3, ISG20L2,
ITGAE, ITIH5, JTB, KANSL2, KAT2A, KCTD5, KHDC4, KLF6, KRABD3, LAIR1, LAMTOR2, LAMTOR5, LDHA, LLPH, LOC388796, LRRC74BNL, LSM1, LTV1, LUZP1, LYAR, MACROH2A1, MAD2L1BP, MAEA, MAP7D1, MARCKSL1,
MASTL, MCEE, MCL1, MCM10, MCM3, MCM4, MCM6, MCM7, MCM8, MDH1, MDH2, MEPCE, METTL1, METTL13, MIEF1, MIS12, MKNK2, MPHOSPH10, MRGBP, MRI1, MRM3, MRPL11, MRPL14, MRPL17, MRPL18,
MRPL21, MRPL22, MRPL36, MRPL37, MRPL41, MRPL46, MRPS11, MRPS17, MRPS21, MRPS24, MRPS30, MRPS5, MRPS7, MSH6, MSX1, MTMR9, MTPAP, MTRF1L, MUL1, MYC, MYPOP, NAA20, NABP1, NAE1, NBPF10,
NBPF11, NDEL1, NDUFB2, NDUFS3, NEDD8, NFATC2IP, NFKB1, NFKBIA, NGDN, NIFK, NINJ1, NIP7, NKD2, NKRF, NKTR, NME1-NME2, NOL12, NOP10, NOP2, NOP56, NR2C2AP, NSUN4, NUP42, NUP62, NXF1,
NXT1, OAT, ODC1, ORC6, OSER1, OST4, OSTC, PA2G4, PABPC1, PABPC4, PAF1, PARP1, PATL1, PAXBP1, PAXX, PCLAF, PCNA, PDCD7, PDXP, PEA15, PELO, PFN1, PGAM1, PGAM4, PHF13,
PHF5A, PHRF1, PIAS4, PIGA, PIGY, PIK3R2, PITHD1, PITX1, PMAIP1, PNP, PNPT1, POLE3, POLE4, POLR1C, POLR2A, POLR2C, POLR2D, POLR2F, POLR2G, POLR2H, POM121, POM121C, POP7, PPIH, PPP1R15A,
PPRC1, PRDM4, PRPF4, PRR13, PRR14, PSMB1, PSMB3, PSMD4, PSMD7, PTBP1, PTBP2, PTCD1, PTRH2, PUS1, PYCR2, QTRT2, RAB2B, RAB5IF, RAB9A, RABGGTB, RAD51AP1, RAD54L, RAE1, RALGDS, RAMP2-AS1,
RANBP6, RARS1, RASSF1, RBM10, RBM14, RBM15, RBM22, RBM23, RBM4, RBM5, RBSN, RCC2, RDH14, RELA, RFWD3, RHBDF1, RHOB, RING1, RIPK2, RNF114, RP9, RPA2, RPL13AP20, RPL17, RPL18,
RPL18A, RPL19, RPL19P12, RPL26L1, RPL27A, RPL32, RPL36, RPL41, RPL5, RPL6, RPL7A, RPL8, RPLP0, RPLP1, RPLP2, RPP21, RPS10, RPS12, RPS15, RPS16, RPS17, RPS18, RPS19, RPS24, RPS26,
RPS26P11, RPS27, RPS28, RPS29, RPS3A, RPS6, RPS6KB2, RPS9, RPSA, RPSAP9, RRM1, RRN3, RRP36, RRP7BP, RRP8, RSL1D1, RSRC2, RUSC1, RWDD1, SAC3D1, SAFB2, SAT1, SBDS, SDC4, SEC61A1,
SELENOS, SERTAD2, SF3A3, SF3B4, SF3B5, SHPK, SIAH1, SIVA1, SLBP, SLC16A12, SLC20A1, SLC25A19, SLC25A28, SLC25A3, SLC25A5, SLC66A2, SLC75A1, SLC7A5P2, SLFN11, SLIRP, SNAPC4, SNAR-A1, SNHG1, SNHG12, SNHG15,
SNHG32, SNHG6, SNHG7, SNIP1, SNORA61, SNRNP40, SNRPA1, SNRPB2, SON, SPATA2L, SPTLC1, SQSTM1, SRP9, SRRM1, SRRT, SRSF1, SRSF10, SRSF2, SRSF4, SRSF5, SRSF6, SS18L2, STARD7, STIL, STOML2,
STRA13, STUB1, SURF6, TACC1, TACO1, TAF1C, TAGLN2, TCAF1, TCEAL9, TCP1, TDG, TGIF2, THUMPD2, TIMM21, TIMM8A, TJAP1, TK1, TMA7, TMBIM6, TMED3, TMEM158, TMEM43, TMEM87A, TMSB10, TNF,
TNFAIP3, TNPO2, TOMM40, TPI1, TPT1, TRA2B, TRIB1, TRIP6, TRMT1, TSEN34, TST, TTC4, TUBA1B, TUBB2A, TUBB2B, TXLNA, TXN, TXNDC17, U2AF2, UBB, UBE2G2, UBE2I, UBE2M, UBN1, UNG,
UPP1, UQCRC1, UQCRFS1, UQCRQ, UROS, UTP14A, VCPKMT, WASH7P, WASHC1, WBP2, WDCP, WDR4, WDR6, XPNPEP3, YBX1, YJU2B, YOD1, YRDC, YTHDF1, YWHAH, YY1AP1, ZBED5, ZBTB21, ZBTB48, ZFAND5,
ZFAS1, ZMYND19, ZNF207, ZNF263, ZNF274, ZNF296, ZNF302, ZNF430, ZNF549, ZNF581, ZNF593, ZNF622, ZNF689, ZNHIT3, ZRANB2

Set: etoposide homo sapiens gpl10558 gse33990 chdir
Study: GSE33990
